Anastrozole_NCI-H2347
Homo sapiens, Harmonizome dataset Tahoe Therapeutics Tahoe 100M Perturbation Atlas

Anastrozole perturbation in NCI-H2347 cell line (Tahoe Therapeutics)

Set type: drug perturbation
Association: gene-drug perturbation associations by differential expression of gene following drug perturbation
Measurement: gene expression by RNA-seq

Increased expression (100):
HSP90B1, MYH9, ITGA2, LAMC2, SAMD4A, HSPA5, EXT1, DCBLD2, ASPH, PLEC, DSPP, ALCAM, LAMB3, HSP90AB1, PABPC1, LMO7, AHNAK, ZSWIM6, TRIO, YWHAZ, EIF1, HSPA8, PPP1R15A, NAV2, EFNA5,
FN1, SMAD3, NPM1, HNRNPA2B1, HNRNPH1, APLP2, ERRFI1, ABTB2, HMGB2, MSN, TMSB4X, BRD2, HIVEP2, CALM2, SPTAN1, TACSTD2, HNRNPA1, ELL2, SDC4, RPS2, MYL6, GBE1, SPTBN1, RPL3, GOLGB1,
PLOD2, DYNC1H1, DST, ARHGAP5, SQSTM1, EGFR, ANO6, MYO5B, INTS6, ABL2, RPL4, MACF1, NR3C1, CD55, LAMC1, AKAP13, ACTG1, RUNX1, VCL, CANX, APP, SGMS2, RPS3, EEF2, ATXN1,
PARP14, PALLD, STAT1, NEDD4L, UGDH, TJP1, TPM3, AHNAK2, VGLL3, IGF2BP2, CD44, HNRNPU, CALR, ENO1, ASAP1, CSNK1A1, CTNNA1, FHIT, SH3KBP1, ERBIN, KIAA1217, EEF1A1, OCLN, ITGB1, SEPTIN9

Decreased expression (100):
- POTEF (POTE ankyrin domain family member F)
- GAPDH (glyceraldehyde-3-phosphate dehydrogenase)
- ERO1A (endoplasmic reticulum oxidoreductase 1 alpha)
- TMSB10 (thymosin beta 10)
- FTL (ferritin light chain)
- NDRG1 (N-myc downstream regulated 1)
- PTMA (prothymosin alpha)
- S100A6 (S100 calcium binding protein A6)
- NPEPPS (aminopeptidase puromycin sensitive)
- TSC22D2 (TSC22 domain family member 2)
- IFI27 (interferon alpha inducible protein 27)
- HMGA1 (high mobility group AT-hook 1)
- CSTB (cystatin B)
- KMT2E (lysine methyltransferase 2E (inactive))
- RPL35A (ribosomal protein L35a)
- FTH1 (ferritin heavy chain 1)
- ISG15 (ISG15 ubiquitin like modifier)
- ZFP36L1 (ZFP36 like 1 zinc finger CCCH-type)
- RBPJ (recombination signal binding protein for immunoglobulin kappa J region)
- HSPB1 (heat shock protein family B (small) member 1)
- CCND1 (cyclin D1)
- LY6E (lymphocyte antigen 6 family member E)
- TMEM165 (transmembrane protein 165)
- S100A10 (S100 calcium binding protein A10)
- ARID4B (AT-rich interaction domain 4B)
- HLA-B (major histocompatibility complex, class I, B)
- RPLP1 (ribosomal protein lateral stalk subunit P1)
- KDM5B (lysine demethylase 5B)
- ACBD3 (acyl-CoA binding domain containing 3)
- RAB1A (RAB1A, member RAS oncogene family)
- IFITM1 (interferon induced transmembrane protein 1)
- TPM4 (tropomyosin 4)
- RNF145 (ring finger protein 145)
- PPDPF (pancreatic progenitor cell differentiation and proliferation factor)
- RBM25 (RNA binding motif protein 25)
- UBA6 (ubiquitin like modifier activating enzyme 6)
- CTSD (cathepsin D)
- S100A9 (S100 calcium binding protein A9)
- ITCH (itchy E3 ubiquitin protein ligase)
- RAB7A (RAB7A, member RAS oncogene family)
- MAP4K5 (mitogen-activated protein kinase kinase kinase kinase 5)
- MDK (midkine)
- SREK1 (splicing regulatory glutamic acid and lysine rich protein 1)
- GPBP1 (GC-rich promoter binding protein 1)
- FAM162A (family with sequence similarity 162 member A)
- IFITM3 (interferon induced transmembrane protein 3)
- DYRK1A (dual specificity tyrosine phosphorylation regulated kinase 1A)
- TMEM123 (transmembrane protein 123)
- FAM13A (family with sequence similarity 13 member A)
- F3 (coagulation factor III, tissue factor)
- TFG (trafficking from ER to golgi regulator)
- WASF2 (WASP family member 2)
- CCNL1 (cyclin L1)
- ADAM9 (ADAM metallopeptidase domain 9)
- UBE2D3 (ubiquitin conjugating enzyme E2 D3)
- WAC (WW domain containing adaptor with coiled-coil)
- PRRC1 (proline rich coiled-coil 1)
- GNAS (GNAS complex locus)
- USP3 (ubiquitin specific peptidase 3)
- LGALS3 (galectin 3)
- WSB1 (WD repeat and SOCS box containing 1)
- KRT7 (keratin 7)
- HLA-A (major histocompatibility complex, class I, A)
- RPS23 (ribosomal protein S23)
- UBC (ubiquitin C)
- CNOT2 (CCR4-NOT transcription complex subunit 2)
- GARS1 (glycyl-tRNA synthetase 1)
- MARCHF6 (membrane associated ring-CH-type finger 6)
- PTPN12 (protein tyrosine phosphatase non-receptor type 12)
- P4HA1 (prolyl 4-hydroxylase subunit alpha 1)
- SOX4 (SRY-box transcription factor 4)
- SLMAP (sarcolemma associated protein)
- TOP1 (DNA topoisomerase I)
- PSMA6 (proteasome 20S subunit alpha 6)
- RPS24 (ribosomal protein S24)
- FUT8 (fucosyltransferase 8)
- ATP5F1B (ATP synthase F1 subunit beta)
- ZNF292 (zinc finger protein 292)
- PFN1 (profilin 1)
- KHDRBS1 (KH RNA binding domain containing, signal transduction associated 1)
- IGFBP3 (insulin like growth factor binding protein 3)
- H3-3B (H3.3 histone B)
- B4GALT5 (beta-1,4-galactosyltransferase 5)
- FOSL1 (FOS like 1, AP-1 transcription factor subunit)
- VIM (vimentin)
- RNASE3 (ribonuclease A family member 3)
- NUCKS1 (nuclear casein kinase and cyclin dependent kinase substrate 1)
- RPL8 (ribosomal protein L8)
- RPLP2 (ribosomal protein lateral stalk subunit P2)
- RLF (RLF zinc finger)
- TPT1 (tumor protein, translationally-controlled 1)
- ENO2 (enolase 2)
- LMAN1 (lectin, mannose binding 1)
- NDFIP1 (Nedd4 family interacting protein 1)
- KMT2C (lysine methyltransferase 2C)
- SPINT2 (serine peptidase inhibitor, Kunitz type 2)
- UBE2B (ubiquitin conjugating enzyme E2 B)
- MBOAT2 (membrane bound glycerophospholipid O-acyltransferase 2)
- VEZT (vezatin, adherens junctions transmembrane protein)
- JUP (junction plakoglobin)
